# CPC014 A375 6H-BRD-K79404599-10.0

Organism: Homo sapiens
Source: Enrichr library LINCS L1000 Chem Pert
Set type: genes differentially expressed after treatment with a drug or compound
Resource: https://clue.io/

Up-regulated or higher (11):
FN1, PSMD10, IGHM, IKZF1, EPS15, BTF3P11, KRT31, CCL19, LILRB3, PTMA, NR4A3

Down-regulated or lower (26):
- GJB5 (gap junction protein beta 5)
- ARID1A (AT-rich interaction domain 1A)
- CD69 (CD69 molecule)
- PAX8 (paired box 8)
- CLU (clusterin)
- PTPN1 (protein tyrosine phosphatase non-receptor type 1)
- NALF2 (NALCN channel auxiliary factor 2)
- POP4 (POP4 ribonuclease P/MRP subunit)
- CCL5 (C-C motif chemokine ligand 5)
- ARID3B (AT-rich interaction domain 3B)
- SMC4 (structural maintenance of chromosomes 4)
- FEZ2 (fasciculation and elongation protein zeta 2)
- CAPRIN1 (cell cycle associated protein 1)
- ATXN7L1 (ataxin 7 like 1)
- ANK2 (ankyrin 2)
- H2BC8 (H2B clustered histone 8)
- HERC2P3 (HERC2 pseudogene 3)
- AREG (amphiregulin)
- CDKN2D (cyclin dependent kinase inhibitor 2D)
- ATN1 (atrophin 1)
- CYLD (CYLD lysine 63 deubiquitinase)
- ARHGAP25 (Rho GTPase activating protein 25)
- FOXF1 (forkhead box F1)
- MTERF3 (mitochondrial transcription termination factor 3)
- CARMIL1 (capping protein regulator and myosin 1 linker 1)
- LINC00574 (long independently transcribed non-coding RNA 574)
